Organism: Homo sapiens
Source: Harmonizome dataset NIBR DRUG-seq U2OS MoA Box Gene Expression Profiles
Set type: drug perturbation
Association: gene-drug perturbation associations by differential expression of gene following drug perturbation
Measurement: gene expression by RNA-seq

Increased expression (20):
TIMP1, FAU, LGALS1, RPL38, RPS14, RPL37A, UBC, RPS5, HTN1, RPS29, HMGA1, S100A2, RPL18A, EIF5AL1, RPLP2, RPS21, DTYMK, MYL12B, C19orf33, CCT7

Decreased expression (6):
- TMSB4X (thymosin beta 4 X-linked)
- CLPTM1L (CLPTM1 like)
- SIN3A (SIN3 transcription regulator family member A)
- NSUN2 (NOP2/Sun RNA methyltransferase 2)
- TBL3 (transducin beta like 3)
- PPIC (peptidylprolyl isomerase C)

Set: CA-26-UY62_10uM
Dose=10uM, 6-(6-aminopyrimidin-4-yl)oxy-N-[3-(trifluoromethyl)phenyl]naphthalene-1-carboxamide, VEGFR-2 (FLK-1/KDR) Inhibitors targeting KDR (Novartis, 16071548)
Link: https://pubchem.ncbi.nlm.nih.gov/compound/16071548
